Organism: Rattus norvegicus
Source: Enrichr library DrugMatrix
Set type: genes differentially expressed in rat or human cells and tissues after a compound
Resource: https://ntp.niehs.nih.gov/drugmatrix/

Up-regulated or higher (295):
Abcb11, Abcb6, Abtb2, Acaa1b, Acadl, Acadvl, Acsl4, Adam10, Adh4, Adora1, Adra1b, Adra2b, Agxt2, Aifm1, Ak3, Akr1a1, Akr7a3, Alas1, Amacr, Amfr, Aox1, Apoa1, Araf, Arf5, Arl1,
Asgr2, Asic3, Atp6v1c1, Azgp1, B3gnt7, Baat, Banf1, Bola1, Bsg, C18h18orf32, C5h1orf210, C8b, Capn15, Cavin3, Ccng1, Ccr5, Ccs, Cd302, Cdc45, Ces1c, Chst10, Churc1, Clic2, Clpp, Clu,
Cmbl, Cmc1, Copb2, Cox14, Cox17, Cox19, Cox7b, Cpn1, Cpt1a, Creg1, Ctsl, Cyb5a, Cyp1a1, Cyp1a2, Cyp1b1, Cyp2a2, Cyp2c11, Cyp2c6, Cyp3a18, Cyp3a23-3a1, Dapk1, Ddc, Dhrs1, Dnajc15, Dnajc3,
Dus1l, Dusp11, Dusp2, Echdc2, Eef1g, Eif2s1, Eif2s2, Eif3h, Eif4ebp1, Emc3, Enpp2, Ephx1, Etfb, Fabp2, Fabp7, Fahd2a, Fmc1, Ftcd, Fth1, G0s2, Gatad2b, Gch1, Gclm, Gda, Gdf15,
Ghdc, Glyatl2, Gna15, Gnb1, Gorasp1, Grhpr, Grm7, Gsta2, Gstm1, Gsta3, Haao, Hdip1, Hexa, Higd2a, Hmga2, Hpn, Hprt1, Hsd17b10, Hsd17b2, Hspa8, Hspb3, Hspb8, Hspe1, Iah1, Inhbe, Inmt,
Isca2, Katnbl1, Kcna2, Kcnt1, Khk, Klkb1, Kmt2b, Kti12, Lactb2, Lamtor4, Lsr, Luc7l2, Mag, Map2k5, Mat1a, Mbd3, Mbl1, Mcpt1, Mgat1, Mgat3, Mgmt, Mgst1, Mif, Mrnip, Mrpl17,
Mrps12, Mrps24, Mrps33, Mrps5, Myd88, Naxe, Ndufb7, Ndufb8, Ndufs2, Nedd8, Nit1, Nlgn2, Nme3, Nptxr, Nqo1, Nsa2, Numb, Nupr1, Odc1, Or7a38e, P2rx2, Pabir1, Pbld1, Pcmtd2, Pcsk7,
Perp, Pfdn1, Pgap6, Pgrmc1, Pip5k1c, Pirb, Pkd2, Pld2, Polr2i, Ppcs, Ppm1f, Ppp4r3a, Prdx1, Prkd3, Prpsap2, Psma1, Psma2, Psma4, Psma5, Psma6, Psmb2, Psmb3, Psmb4, Psmb7, Psmc2,
Psmc4, Psmd11, Psmd12, Psmd13, Psmd3, Psmd4, Psmd6, Psme1, Pth2r, Rab11a, Rab5if, Rai14, Ran, Rbis, Rbm25l1, Reep6, Rex1bd, Rexo2, RGD1564906, Rnls, Rpl10a, Rpl32, Rpl35a, Rpl39, Rps10,
Rps15, Rps17, Rps20, Rps5, Rps6, Rpsa, Rrp7a, Rxrg, S100b, Sar1b, Sars1, Sdc2, Selenbp1, Serpina3m, Serpini2, Sert1, Shmt2, Slc22a1, Slc25a30, Slc25a33, Slc27a2, Slc3a2, Slc7a7, Slc7a9, Slpi,
Smad5, Smpdl3a, Sms, Sod1, Sod2, Sparc, Spon2, St3gal6, Stbd1, Stmp1, Sult1e1, Tacr1, Taldo1, Tarbp2, Tbca, Thnsl2, Timm13, Tmem126a, Tmem134, Tmem205, Tmem223, Tmem256, Tmt1a, Tnf, Tpsb2,
Trappc6a, Trnt1, Tst, Ttn, Txn1, Ube2b, Ubqln1, UGT1A6, Ugt2b15, Unc5a, Use1, Usp3, Usp5, Uxt, Vps29, Vps33b, Vps51, Ywhag, Zeb1

Down-regulated or lower (305):
Gckr, Acly, Eif5, H1f0, G6pc1, Ubl3, Serpind1, Acss2, Uba2, Depp1, Serpina10, Lhpp, Nt5e, Cyp7a1, Hp, Hspa5, Nr1h4, Lman1, Ldhal1, Tram1, Rarres2, Cyp51, Ndufa5, Pmvk, Otc,
Vkorc1, Dync1i2, Mpc1, Nsdhl, Pah, Notch2, Ctsc, Pxmp4, Pgam1, Tcp1, Vmp1, Rnf130, Slc38a3, Sult1a1, Tubb4b, Myh9, Acy1, Cideb, Cdh1, Tpt1, Tars1, Rad23b, Cox5a, Pyroxd2, Sypl1,
Mxd4, Avpr1a, Marchf6, Hibadh, Phb2, Clpx, Rpl6, Calm2, Tgoln2, P4hb, Pttg1ip, Ccl6, Dhtkd1, Prodh1, Slc6a13, Lypla1, Macroh2a1, Serpina3n, Acta2, Fbp1, Man1a1, Ca3, Gbe1, Csrp1, Tagln2,
Apoa5, Ehhadh, Rida, Glul, Ebp, Esd, Stac3, Comt, Aadac, Prodh2, Irf2bpl, Icam1, Tmem176a, Ammecr1l, Rps11, Serpina3c, Pck1, Insig2, Uqcrh, Tmub1, Nudt4, Tsku, Msmo1, Tsc22d1, Fdft1,
Cept1, Vtn, Nfe2l2, Gdi2, Ldha, Adh1c, Kynu, Acox2, Itih3, Atp5f1c, Slc25a25, S100a9, Mal2, Hnrnpm, Tmed9, Acox1, Lipc, Oas1k, Prph, Secisbp2l, Cdv3l1, Lypla2, Btbd1, Slc40a1, Rbp1,
Hmgn1, Sult2a1, Nit2, Rnase4, Rack1, Gstt3, Mrfap1, Idi1, Rpl10, Carhsp1, Sumo3, Mlycd, Plpbp, Fads1, Mpst, Tmem97, C2, Pdia4, Atp5f1a, Hsd17b6, Fasn, Pccb, Rps8, Cxcl12, Slc25a20,
Dstn, Crot, Fads2, C1qa, Anxa1, Selenof, Gck, Rpl23, Gc, Nfib, Pemt, Tmcc2, Tmed7, Tent2, Ppa1, LOC120101643, Cyp2c22, Aldh6a1, Adtrp, Ankrd13c, Smpd1, Pacc1, Glod5, C9, C4bpb,
Akr1c14, Cdo1, Snw1, Vegfa, Laptm4b, Alb, Cd74, Mdh2, Srsf5, Plg, RGD1565889, Slc22a18, Tmed2, Snrpel1, Pgk1, Tyrobp, Ugdh, Serpina11, C5l1, Pon1, Dpys, Atp6ap2, Ppp1r3c, Psmg1, Pdia3,
Lcat, Enpp3, Ei24, Cth, Fcgrt, Cp, Hao2, Dmgdh, Sdhd, Gnmt, Id2, Hrg, Sub1, Mgat4b, Srsf11, Ece1, Prg2, Cfl1, Spcs3, Dpyd, Itih4, Arf4, Diaph1, Atp1b1, Acsl1,
LOC100910973, SULT1C1, Pcbp1, Srd5a1, Dgat2, Nrep, Alas2, Txnip, Zfand6, Plac8, Ahcy, Adi1, Skap2, C1qc, Scp2, Stt3b, Gk, Clp1, HSD3B, Znrf1, Urod, Upb1, Slc38a2, C1qb, Spp2,
RGD1565157, Acp2, Mpnd, Pnp, Fmo5, C1qbp, Maob, Fetub, Selenop, Chchd3, Papss2, Itpa, Vdac2, Gjb1, Cycs, Pecr, Acsl3, Kdelr2, Pgrmc2, Popdc2, Atp5mc1, Pigr, Serp1, Slc16a1, Alcam,
F10, Swi5, Gls2, Aldh3a2, Apoe, Rcbtb2, Apoc1, Cxxc5, Sigmar1, Tm4sf4, Rpl12, Acadm, Sc5d, RT1-Da, Zfp36l1, Plpp3, Slc19a2, Akr1d1, Dcxr, Plbd2, Xpo7, Cdc50a, Tspan12, Atp5mc3, Canx,
Pon2, Pnrc1, Rps19, Apcs, Apoa2

Set: Miconazole-200 mg/kg in Corn Oil-Rat-Liver-5d
